Organism: Homo sapiens
Source: CM4AI KOLF21J CRISPRi Gene Perturbation Atlas, Harmonizome

Up-regulated genes (260):
PEX12, RFPL2, B3GALT2, TECRL, RPS6KA4, KLK4, BTC, PDZD8, NONO, MROH1, SH2D6, LHX6, LRRN4, NRGN, TMEM229A, PRR35, GJB5, GALNTL5, TPPP2, BTNL9, LGSN, SLC9A4, BTN3A3, TMEM17, CHTF8,
ELAVL4, ZBTB24, GH1, CD86, C9orf43, SLC35A4, TVP23B, PTGER1, PSENEN, DOP1B, KLF4, VCX3B, P2RX2, FIBIN, PRICKLE4, SCARA5, GLUD1, CRIP1, SCNN1G, SPON2, LRRC66, VPREB3, HYDIN, HBM, NCR3LG1,
REM2, PCP4L1, CATSPERT, SLC7A8, H4C1, FLACC1, ENPP3, ZNF132, SFXN2, TMEM184A, FRMD4B, LOXL3, ASIC4, GATA3, HIPK2, P2RX7, DGAT2, OR2AT4, KNTC1, SERPIND1, BPIFC, GABRA4, TP63, COA3, SLC30A10,
CA1, POU2AF3, TBC1D26, PYGM, ARHGAP42, KLHL1, RUMY4, ATP2A2, HTR1B, GABRA1, TACSTD2, SPATA31C2, COL8A2, C6orf118, CLIC5, DERPC, RELN, CRYBB2, FAM181B, ZSCAN23, GPR150, EPOP, ZNF81, CACNG2, OR2A1,
CCBE1, BTBD18, GIPC3, HES4, GON7, SPMIP2, LBHD1, OLFML1, CSTF3, UBXN10, C5orf58, ECM1, CNTD1, TAFA3, VIPR2, DDIT3, FIGN, ZNF547, TLR7, KRT3, PNMA5, C1orf162, ST18, CLEC4A, OR4D1,
PARVB, ATOH8, MGA, KDM5B, GJB4, INPP1, OR56A4, KIF12, HSPB6, BAG4, A4GALT, GRM6, CLDN9, RAD9B, SLC25A12, LTBP1, HTD2, EBNA1BP2, PLGLB2, PEAR1, HSPA1L, MSH4, LRRC32, NUCLEOLIN, LINGO3,
R3HDM2, MEPE, CSF3R, CISH, MPHOSPH10, PEMT, SYNGAP1, CRAMP1, P2RY6, LHX3, RPL22, LRWD1, ZNF423, SPAG16, GADD45A, KLRG2, CANX, DNAH9, SIRPB1, CD70, NR1I3, CYP3A7, H3C13, BSND, DNAH12,
SNAP29, SEC24A, DNM1L, PPCDC, L3MBTL1, MID1, SUN3, MEDAG, MC1R, AMIGO3, WBP2NL, CD68, DET1, CD96, CARMIL3, SH3GL1, GDF3, PCDHA11, HLA-DPA1, GPR155, C22orf15, DDX23, PIWIL1, KLLN, NDUFS7,
AQP6, EPSTI1, C1QTNF12, MYBPC1, ZPBP, ACP3, KCNK15, ARHGAP20, FAM163B, SYNE4, SLC28A2, MT1G, CRTAM, BCKDHB, FADS6, CHCT1, REELD1, SLC38A11, RSAD2, PCTP, IRX3, IFI16, GOLGA6L7, C10orf67, FOLR3,
WFDC1, MYB, POU2F2, NTRK2, LCN1, LRRC3, HMGCR, BCL9, LOC122539214, HSD17B13, COX7B2, SHD, AOC3, DGKE, ADH1A, PIF1, CLPSL1, TAL2, TBX1, CFAP107, SPRY3, LHX1, PCSK1, SLC24A4, ABCA1,
CHRDL2, MOV10L1, C1QTNF9B, LOC124900192, PTPRR, PCDHGA9, FBXL8, SPAG4, RAI2, PLA2G2A

Silenced gene: ITSN1
